# CRCGN015_MCF10A.TP53.M_24H:I13

Organism: Homo sapiens
Source: Harmonizome dataset Carcinogenome Chemical Perturbation Carcinogenicity Signatures
Set type: small molecule perturbation
Association: gene-small molecule perturbation associations by differential expression of gene following small molecule perturbation
Measurement: gene expression by L1000 assay

toluene diisocyanate 101.79 um perturbation at 24 h in MCF10A.TP53.M (Carcinogenome)

Increased expression (30):
SPAG4 ST6GALNAC2 CNRIP1 HBA1 KLHL21 KDM5D CDKN1B ID2 EIF1AY NGRN DDX3Y HBB CASP7 SNCA USP9Y INPP1 ANGPTL7 ENDOD1 PCDHB11 CETN3 PTGS2 ZFY UTY ZNF106 SRSF8
SAA2 CHUK YTHDF1 CHAC1 CAPN1

Decreased expression (36):
- TSPAN4 (tetraspanin 4)
- CNDP2 (carnosine dipeptidase 2)
- TRAPPC3 (trafficking protein particle complex subunit 3)
- ITGAE (integrin subunit alpha E)
- KDM3A (lysine demethylase 3A)
- MSN (moesin)
- SMC1A (structural maintenance of chromosomes 1A)
- ZRSR2 (zinc finger CCCH-type, RNA binding motif and serine/arginine rich 2)
- CLASRP (CLK4 associating serine/arginine rich protein)
- GADD45B (growth arrest and DNA damage inducible beta)
- POLR2L (RNA polymerase II, I and III subunit L)
- LOC124905557 (eukaryotic translation initiation factor 1A, X-chromosomal)
- UBA1 (ubiquitin like modifier activating enzyme 1)
- KDM5C (lysine demethylase 5C)
- MYBL2 (MYB proto-oncogene like 2)
- RBM15B (RNA binding motif protein 15B)
- PLXND1 (plexin D1)
- OFD1 (OFD1 centriole and centriolar satellite protein)
- ZMYM4 (zinc finger MYM-type containing 4)
- PTPRK (protein tyrosine phosphatase receptor type K)
- NCBP3 (nuclear cap binding subunit 3)
- AGO1 (argonaute RISC component 1)
- PTK7 (protein tyrosine kinase 7 (inactive))
- LOC102724594 (U2 small nuclear RNA auxiliary factor 1 like 5)
- P2RX5 (purinergic receptor P2X 5)
- TG (thyroglobulin)
- KDM6A (lysine demethylase 6A)
- SF3A3 (splicing factor 3a subunit 3)
- DNAJC7 (DnaJ heat shock protein family (Hsp40) member C7)
- ZNF34 (zinc finger protein 34)
- IGFBP7 (insulin like growth factor binding protein 7)
- DDX3X (DEAD-box helicase 3 X-linked)
- VWF (von Willebrand factor)
- DDAH1 (dimethylarginine dimethylaminohydrolase 1)
- EMC6 (ER membrane protein complex subunit 6)
- COTL1 (coactosin like F-actin binding protein 1)
